Organism: Homo sapiens
Source: Harmonizome dataset NIBR DRUG-seq U2OS MoA Box Gene Expression Profiles
Set type: drug perturbation
Association: gene-drug perturbation associations by differential expression of gene following drug perturbation
Measurement: gene expression by RNA-seq

Increased expression (75):
EIF4EBP1, UPP1, DDIT4, TRIB3, PHGDH, SLC3A2, STOML2, ATF4, CHAC1, CEBPB, PCK2, PXMP2, MTHFD2, PYCR1, SELENOW, SLC1A5, SESN2, MZT2A, NUPR1, DDIT3, ECI1, SHMT2, RPL4, EIF1, VAPA,
THOC6, BAX, SERTAD1, RPL7A, CDC42EP1, FTL, PFDN2, LARP6, IMPDH2, RPS2, FGF21, BLVRB, NOP53, RPS9, CEBPG, FTH1, GDF15, RPS18, ZMPSTE24, ASS1, MRPL13, LGALS3BP, FKBP9, RPL30, RACK1,
PLEC, SNAPC1, GPT2, SLC25A21, RPL15, SLC25A6, KRT81, EEF1D, G0S2, PSPH, MDH2, UBC, FAU, CCND2, RPL19, ZNF593, MT2A, HAX1, BOLA3, MDK, SNU13, MT1E, KCNG1, MZT2B, VIM

Decreased expression (37):
- JPT1 (Jupiter microtubule associated homolog 1)
- TUBB4B (tubulin beta 4B class IVb)
- FASN (fatty acid synthase)
- SCD (stearoyl-CoA desaturase)
- REXO2 (RNA exonuclease 2)
- RRM2 (ribonucleotide reductase regulatory subunit M2)
- WNT11 (Wnt family member 11)
- KRT75 (keratin 75)
- VCP (valosin containing protein)
- EDN2 (endothelin 2)
- TUBB (tubulin beta class I)
- SREBF1 (sterol regulatory element binding transcription factor 1)
- HSPA8 (heat shock protein family A (Hsp70) member 8)
- POLR2L (RNA polymerase II, I and III subunit L)
- SDF2L1 (stromal cell derived factor 2 like 1)
- LOC112694756 (uncharaterized LOC112694756)
- UQCR10 (ubiquinol-cytochrome c reductase, complex III subunit X)
- SMIM29 (small integral membrane protein 29)
- DHCR7 (7-dehydrocholesterol reductase)
- GLS2 (glutaminase 2)
- FDFT1 (farnesyl-diphosphate farnesyltransferase 1)
- S100A2 (S100 calcium binding protein A2)
- SAC3D1 (SAC3 domain containing 1)
- DYNLL1 (dynein light chain LC8-type 1)
- UBE2C (ubiquitin conjugating enzyme E2 C)
- NPPC (natriuretic peptide C)
- BMP4 (bone morphogenetic protein 4)
- HNRNPD (heterogeneous nuclear ribonucleoprotein D)
- CAVIN1 (caveolae associated protein 1)
- VPS72 (vacuolar protein sorting 72 homolog)
- ERG28 (ergosterol biosynthesis 28 homolog)
- AP1M2 (adaptor related protein complex 1 subunit mu 2)
- CRABP2 (cellular retinoic acid binding protein 2)
- CCDC167 (coiled-coil domain containing 167)
- ATP5MF (ATP synthase membrane subunit f)
- NCKIPSD (NCK interacting protein with SH3 domain)
- CCND3 (cyclin D3)

Set: AF-48-FX20_10uM
Dose=10uM, Clotrimazole, Gardos channel, SK41, IK1) Channel Blockers;Angiogenesis Inhibitors;Intermediate Conductance K(Ca) 3.1 (IKCa1;Lanosterol 14alpha-demethylase Inhibitors targeting CYP51A1, KCNN4 (Novartis, 2812)
Link: https://pubchem.ncbi.nlm.nih.gov/compound/2812
